# GATA2

Organism: Homo sapiens
Source: Harmonizome dataset CM4AI KOLF21J CRISPRi Gene Perturbation Atlas
Set type: gene perturbation
Association: gene-gene perturbation associations by differential expression of gene A following perturbation of gene B
Measurement: gene expression by RNA-seq

GATA binding protein 2. This gene encodes a member of the GATA family of zinc-finger transcription factors that are named for the consensus nucleotide sequence they bind in the promoter regions of target genes. The encoded protein plays an essential role in regulating transcription of genes involved in the development and proliferation of hematopoietic and endocrine cell lineages. Alternative splicing results in multiple transcript variants.[provided by RefSeq, Mar 2009] (NCBI Entrez Gene Database, 2624)

Increased expression (231):
FAM3D SLC46A3 SPINK6 NANOS3 DNASE1L2 GFRA3 SSTR1 OSGIN1 TM4SF20 RASSF10 SLC25A45 SLC26A9 SCG2 SLC22A14 NTRK1 TSSK6 SBK3 FAM187B LAPTM5 CD274 SELPLG ASB15 WDR87 AADACL2 AADACL4
OR7A17 CRH DIO3 CAPS SLC39A12 RNF133 TMC8 OVCH1 HMX1 ETV7 RAB20 TRPV5 CCDC146 OR2J3 ARHGAP36 GFAP ASB10 ADH1A DIRAS2 GPR21 HCRTR2 NRROS KDM5A ELAVL4 COXFA4L2
PNMA8B SQOR H2BC1 ERVW-1 HAO2 GBP3 UNC93A ST6GALNAC1 PROP1 VGLL2 DERPC LORICRIN SCPPPQ1 CSNK2A2IP FAM240C LINC02268 NOTCH2NLB LOC124902436 H4C12 TUBB8B GARIN6 CLXN STMN4 SRGN CCR4
TCF23 INSRR GDF10 TFEC TMCO2 C10orf67 CATSPER3 RHOXF2 DTHD1 ATP2B3 LRRC3C GC SPATA22 FAM228B DYNLRB2 MS4A5 CNTN6 ASIC3 PLEK2 DDX18 IL1R2 SLFN14 KLF2 KLK11 CYLC1
CALML6 AGR3 PLCD4 DBX2 POU3F3 ADGRF1 C20orf144 CHRM1 HHIPL2 SIRPG CHRNA1 ITGB7 TPPP3 P2RX1 P2RX2 SCML4 CYP1A1 MAB21L1 POU2AF1 BTNL3 GOLGA6C FOXE1 ADGRA1 RGS11 GRIN1
EVPLL TMEM132D TAT PYHIN1 KCNC2 PRTN3 ZBED6 SOSTDC1 TPRX1 RNASE1 GOLGA8K GOLGA8N GOLGA8O CLCF1 GOLGA8T NDUFB4 GSDMC STAP1 SPAG6 TMEM132C SLC22A9 HP PRR29 SLC34A3 MB
SNX15 FBXO47 PASD1 POU4F1 ALDH3A1 PPP1R27 AMDHD1 CXorf58 ZPBP RGS8 ZC2HC1B OR14A2 TMEM176A EYA4 RPLP1 VIT ZNF99 SEMA3D KCTD6 MORN3 SPAM1 RAC1 SLC9D1 OR3A2 RNF144A
COPS5 RPL8 SFRP5 SYNPO2L ASIC2 CCDC138 SH3PXD2A DZIP1 ZBTB10 DCDC2B PRSS50 GATA4 C6orf58 ACOT8 SSBP1 FABP12 MUC16 GFRAL KCNS3 ZNF253 ARMC3 RNF138 CCDC66 NSL1 ZNF496
H2BC21 PAF1 SC5D UGT8 LAMTOR1 FSTL5 CHRNA5 SLC51A INHA ATAD3C C16orf54 SERF1B CFAP141 ASMT USP35 LUC7L2 NCK1 TMEM175 SIGIRR GLUD1 CCNE1 ATP6V0C TTI1 ARTN FZD2
EHHADH DRG1 SLIT1 HTR1F PDCD7 ARL16

Decreased expression (97):
OCM, COL4A3, CRB1, OR2A42, UCP3, TUBA8, KCNIP3, ZMYND15, NRXN1, TMIGD2, GSTT2, ST8SIA4, ANXA1, TMEM86A, LMOD2, ACOT1, POLR1H, SAPCD1, FMO1, XKRX, TCAP, CD27, MAGIX, GPR83, SAMD15,
CSP2, RAB11FIP1, SLC2A7, TUBA3D, FOXP3, CALM2, CYTIP, SETDB2, PLEKHG5, PIGK, EFHB, ARID1B, TRAM2, P3H4, PHKA1, SAFB, TCTA, TULP1, DYNLT5, LENG9, STAP2, LNPK, C1R, IDO1, CD248,
BTF3L4, TMEM256, PALS1, MRM3, ZZZ3, JTB, KIAA1549, SLC4A5, CDC42SE2, PRDM6, ALX3, SHBG, PLA2G10, NCAN, ANAPC10, SALL4, LSM5, VPS41, KANSL1L, RAB9B, SLC35B3, GJD3, UPK1A, ACOT13, CPPED1,
BCL2L12, SEL1L, KIAA2012, C1orf53, ACTR10, ACOX3, SRR, PLEKHH3, SIRPA, CBFA2T3, TCP11L2, PCDHB10, GPR34, DUSP18, LHFPL3, SCN4B, DCLRE1A, IMP3, IL6ST, SPIN2B, ATP6V1B2, RBM12B
